# KIF23

Organism: Homo sapiens
Source: CM4AI KOLF21J CRISPRi Gene Perturbation Atlas, Harmonizome

Up-regulated genes (127):
- RIPOR1 (RHO family interacting cell polarization regulator 1)
- TRMT2B (tRNA methyltransferase 2B)
- SGSM3 (small G protein signaling modulator 3)
- RAB14 (RAB14, member RAS oncogene family)
- SPN (sialophorin)
- GRIA1 (glutamate ionotropic receptor AMPA type subunit 1)
- NINJ2 (ninjurin 2)
- GNAS (GNAS complex locus)
- CSDE1 (cold shock domain containing E1)
- RASEF (RAS and EF-hand domain containing)
- MBIP (MAP3K12 binding inhibitory protein 1)
- RELL2 (RELT like 2)
- KLK10 (kallikrein related peptidase 10)
- CYB561D2 (cytochrome b561 family member D2)
- HROB (homologous recombination factor with OB-fold)
- ZNF737 (zinc finger protein 737)
- AMPD3 (adenosine monophosphate deaminase 3)
- HLA-E (major histocompatibility complex, class I, E)
- AFAP1L2 (actin filament associated protein 1 like 2)
- HABP4 (hyaluronan binding protein 4)
- PAM16 (presequence translocase associated motor 16)
- NDOR1 (NADPH dependent diflavin oxidoreductase 1)
- AKAP7 (A-kinase anchoring protein 7)
- SLC15A3 (solute carrier family 15 member 3)
- PERP (p53 apoptosis effector related to PMP22)
- FNDC10 (fibronectin type III domain containing 10)
- SCUBE2 (signal peptide, CUB domain and EGF like domain containing 2)
- DAGLA (diacylglycerol lipase alpha)
- DUSP11 (dual specificity phosphatase 11)
- KCTD6 (potassium channel tetramerization domain containing 6)
- LARP6 (La ribonucleoprotein 6, translational regulator)
- SOX11 (SRY-box transcription factor 11)
- GREB1L (GREB1 like retinoic acid receptor coactivator)
- SZT2 (SZT2 subunit of KICSTOR complex)
- LRPAP1 (LDL receptor related protein associated protein 1)
- OCEL1 (occludin/ELL domain containing 1)
- SMOX (spermine oxidase)
- ACSBG1 (acyl-CoA synthetase bubblegum family member 1)
- PCDH10 (protocadherin 10)
- APOLTP (apolipoprotein lipid transfer particle homolog)
- RTKN (rhotekin)
- ATP1B3 (ATPase Na+/K+ transporting subunit beta 3)
- ALAS1 (5'-aminolevulinate synthase 1)
- H2BC9 (H2B clustered histone 9)
- VEGFB (vascular endothelial growth factor B)
- PARD3B (par-3 family cell polarity regulator beta)
- MTMR3 (myotubularin related protein 3)
- KLRD1 (killer cell lectin like receptor D1)
- TMEM14A (transmembrane protein 14A)
- IQSEC3 (IQ motif and Sec7 domain ArfGEF 3)
- PKHD1 (PKHD1 ciliary IPT domain containing fibrocystin/polyductin)
- TTC33 (tetratricopeptide repeat domain 33)
- RTL4 (retrotransposon Gag like 4)
- FSTL5 (follistatin like 5)
- JADE2 (jade family PHD finger 2)
- CRTC1 (CREB regulated transcription coactivator 1)
- MYOM1 (myomesin 1)
- SLC29A4 (solute carrier family 29 member 4)
- POLR3G (RNA polymerase III subunit G)
- C14orf132 (chromosome 14 open reading frame 132)
- ARHGAP12 (Rho GTPase activating protein 12)
- ZFYVE19 (zinc finger FYVE-type containing 19)
- PGM2 (phosphoglucomutase 2)
- MED8 (mediator complex subunit 8)
- OGFR (opioid growth factor receptor)
- TRIM24 (tripartite motif containing 24)
- CEP41 (centrosomal protein 41)
- RFXANK (regulatory factor X associated ankyrin containing protein)
- SSTR2 (somatostatin receptor 2)
- PRKCE (protein kinase C epsilon)
- SLC10A7 (solute carrier family 10 member 7)
- EGFR (epidermal growth factor receptor)
- REPIN1 (replication initiator 1)
- TMPRSS2 (transmembrane serine protease 2)
- SGSH (N-sulfoglucosamine sulfohydrolase)
- CNEP1R1 (CTD nuclear envelope phosphatase 1 regulatory subunit 1)
- GUCY1A2 (guanylate cyclase 1 soluble subunit alpha 2)
- ARHGAP29 (Rho GTPase activating protein 29)
- MMGT1 (membrane magnesium transporter 1)
- MAP4K2 (mitogen-activated protein kinase kinase kinase kinase 2)
- KIF6 (kinesin family member 6)
- UBAP2 (ubiquitin associated protein 2)
- TAF5 (TATA-box binding protein associated factor 5)
- SPOUT1 (SPOUT domain containing methyltransferase 1)
- MCM3 (minichromosome maintenance complex component 3)
- CEP131 (centrosomal protein 131)
- FBLN2 (fibulin 2)
- ASIC1 (acid sensing ion channel subunit 1)
- OVOL1 (ovo like transcriptional repressor 1)
- UNC45A (unc-45 myosin chaperone A)
- FAM133B (family with sequence similarity 133 member B)
- NCOA6 (nuclear receptor coactivator 6)
- TM2D2 (TM2 domain containing 2)
- MOV10 (Mov10 RNA helicase)
- COMMD9 (COMM domain containing 9)
- EEF1G (eukaryotic translation elongation factor 1 gamma)
- FANCM (FA complementation group M)
- INSC (INSC spindle orientation adaptor protein)
- SLC35G2 (solute carrier family 35 member G2)
- FIBCD1 (fibrinogen C domain containing 1)
- SERPING1 (serpin family G member 1)
- IFT140 (intraflagellar transport 140)
- PAFAH2 (platelet activating factor acetylhydrolase 2)
- ALDH7A1 (aldehyde dehydrogenase 7 family member A1)
- SLC4A11 (solute carrier family 4 member 11)
- TAP1 (transporter 1, ATP binding cassette subfamily B member)
- TASOR2 (transcription activation suppressor family member 2)
- ZNF578 (zinc finger protein 578)
- WFIKKN1 (WAP, follistatin/kazal, immunoglobulin, kunitz and netrin domain containing 1)
- SPIN2A (spindlin family member 2A)
- ST3GAL1 (ST3 beta-galactoside alpha-2,3-sialyltransferase 1)
- EFNA5 (ephrin A5)
- SLC15A2 (solute carrier family 15 member 2)
- LINS1 (lines homolog 1)
- ZNF283 (zinc finger protein 283)
- TRIM21 (tripartite motif containing 21)
- SSH3 (slingshot protein phosphatase 3)
- TMF1 (TATA element modulatory factor 1)
- KCTD18 (potassium channel tetramerization domain containing 18)
- RYR2 (ryanodine receptor 2)
- TIGD5 (tigger transposable element derived 5)
- ARHGEF12 (Rho guanine nucleotide exchange factor 12)
- INPP5K (inositol polyphosphate-5-phosphatase K)
- SELENBP1 (selenium binding protein 1)
- DLC1 (DLC1 Rho GTPase activating protein)
- FBXL13 (F-box and leucine rich repeat protein 13)
- SLC22A17 (solute carrier family 22 member 17)
